# CPC014 HA1E 6H-BRD-K19220233-10.0

Organism: Homo sapiens
Source: Enrichr library LINCS L1000 Chem Pert
Set type: genes differentially expressed after treatment with a drug or compound
Resource: https://clue.io/

Up-regulated or higher (81):
- SEC63 (SEC63 protein translocation regulator)
- GABRR2 (gamma-aminobutyric acid type A receptor subunit rho2)
- ABHD2 (abhydrolase domain containing 2, acylglycerol lipase)
- ZNF821 (zinc finger protein 821)
- INF2 (inverted formin 2)
- NOTCH2 (notch receptor 2)
- JUN (Jun proto-oncogene, AP-1 transcription factor subunit)
- GDF11 (growth differentiation factor 11)
- ADAM17 (ADAM metallopeptidase domain 17)
- ASS1 (argininosuccinate synthase 1)
- RPA1 (replication protein A1)
- CCDC7 (coiled-coil domain containing 7)
- ASF1B (anti-silencing function 1B histone chaperone)
- RB1 (RB transcriptional corepressor 1)
- AKT2 (AKT serine/threonine kinase 2)
- PRDM5 (PR/SET domain 5)
- CIB2 (calcium and integrin binding family member 2)
- COPZ1 (coat protein complex I subunit zeta 1)
- AFF1 (ALF transcription elongation factor 1)
- F3 (coagulation factor III, tissue factor)
- CD209 (CD209 molecule)
- HBB (hemoglobin subunit beta)
- CNNM3 (cyclin and CBS domain divalent metal cation transport mediator 3)
- TG (thyroglobulin)
- WASHC3 (WASH complex subunit 3)
- ING1 (inhibitor of growth family member 1)
- CBLL1 (Cbl proto-oncogene like 1)
- FPGS (folylpolyglutamate synthase)
- LIMCH1 (LIM and calponin homology domains 1)
- BMP3 (bone morphogenetic protein 3)
- NRP1 (neuropilin 1)
- PHC1 (polyhomeotic homolog 1)
- AGER (advanced glycosylation end-product specific receptor)
- C2CD2L (C2CD2 like)
- NR3C1 (nuclear receptor subfamily 3 group C member 1)
- DTX2 (deltex E3 ubiquitin ligase 2)
- LRCH1 (leucine rich repeats and calponin homology domain containing 1)
- RREB1 (ras responsive element binding protein 1)
- AURKA (aurora kinase A)
- TBC1D1 (TBC1 domain family member 1)
- HNMT (histamine N-methyltransferase)
- ACAA2 (acetyl-CoA acyltransferase 2)
- ITGB4 (integrin subunit beta 4)
- AKAP13 (A-kinase anchoring protein 13)
- NPEPL1 (aminopeptidase like 1)
- HNRNPA3 (heterogeneous nuclear ribonucleoprotein A3)
- DDB1 (damage specific DNA binding protein 1)
- EID1 (EP300 interacting inhibitor of differentiation 1)
- WNT7A (Wnt family member 7A)
- DOCK6 (dedicator of cytokinesis 6)
- BCL6 (BCL6 transcription repressor)
- CDIP1 (cell death inducing p53 target 1)
- CLOCK (clock circadian regulator)
- WSB2 (WD repeat and SOCS box containing 2)
- ATXN2L (ataxin 2 like)
- CST6 (cystatin E/M)
- KIF22 (kinesin family member 22)
- DPT (dermatopontin)
- GATD3 (glutamine amidotransferase class 1 domain containing 3)
- IGF2R (insulin like growth factor 2 receptor)
- REEP4 (receptor accessory protein 4)
- CALHM2 (calcium homeostasis modulator family member 2)
- PRPF18 (pre-mRNA processing factor 18)
- ZNF83 (zinc finger protein 83)
- ALG12 (ALG12 alpha-1,6-mannosyltransferase)
- BCKDHB (branched chain keto acid dehydrogenase E1 subunit beta)
- CXCR3 (C-X-C motif chemokine receptor 3)
- ZBTB24 (zinc finger and BTB domain containing 24)
- IGFALS (insulin like growth factor binding protein acid labile subunit)
- CHCHD7 (coiled-coil-helix-coiled-coil-helix domain containing 7)
- LILRB3 (leukocyte immunoglobulin like receptor B3)
- LDAH (lipid droplet associated hydrolase)
- ATP5PO (ATP synthase peripheral stalk subunit OSCP)
- TGFB2 (transforming growth factor beta 2)
- PRKCI (protein kinase C iota)
- ACOX1 (acyl-CoA oxidase 1)
- RRN3 (RNA polymerase I transcription factor RRN3)
- EGF (epidermal growth factor)
- AHCYL2 (adenosylhomocysteinase like 2)
- ANK2 (ankyrin 2)
- NRF1 (nuclear respiratory factor 1)

Down-regulated or lower (208):
AUP1, CCHCR1, BHLHE40, AICDA, AP3S2, FGF2, STAT5B, EGFR, SORBS3, GNAS, CSF3, PSIP1, ACOX3, ESPL1, COPS7A, DNAH3, CCDC40, ACAT1, FCRL2, ARHGAP26, HSPH1, GTF2E2, DMAC2L, BNIP3L, DNAI2,
CAT, CCDC59, GJB1, GALNS, TLCD3A, FOXC2, TSR3, ARHGAP28, B3GALNT1, AK2, CTRL, CTF1, CORO1A, CCT8, CYP2A7, ADAM22, FAM162A, ADAMTS7, DAP, CUL3, RPN1, ASMT, ELAC1, CAPNS1, MAPKAPK2,
CPOX, HOMER2, ATP5F1C, BLMH, PTPRK, PCM1, FKSG49, ADCY10, PLAAT1, KIF5C, ARL4D, EED, COPZ2, CCNT2, ATP2A3, CHI3L1, CARMIL1, PTK2B, BABAM2, GOSR2, RALA, COIL, HAND2, AUH, ANXA6,
FAR2, ANGPTL2, EIF5A, TP53BP1, KLF9, HNRNPH2, FHL2, CLDN11, CXCR4, LYRM1, CYB5A, DNALI1, GAS2L1, EVL, ARHGAP33, HTATSF1, IGFBP1, PRCP, HLA-E, ALX4, EXOC3, DEPDC1, FKBP4, LSM14A, RECK,
ACTN2, GSK3A, CREB1, ATP8B3, CD4, FUBP3, CUL9, TRMT13, ISOC1, PPIC, AMDHD2, FGFR2, CPD, NNT, NUS1P3, ARID3B, ATP8B4, HROB, IDH2, TMCO1, ADCY1, COL9A2, DGCR11, ZWINT, FOXH1,
USP6NL, GAPVD1, ICAM1, CD3G, AIDA, CRBN, GADD45A, NREP, ANKRD36BP2, CYP27B1, PFKL, RAD51C, NOTCH1, SPAG7, OXA1L, WASHC5, PHGDH, ARL1, H4C4, CBR3, SMNDC1, CLEC16A, KIF14, BLTP2, CYP7B1,
AMACR, GNA12, TMEM109, ARG2, ZNF586, JADE2, EDNRB, C11orf71, TWF2, ABCD2, DCAF8, BSPRY, AKT3, JMJD6, MELK, CCDC33, FBXL12, FLNB, CASP3, IGSF9B, OGFOD3, DENND1C, ARHGAP35, TIMP2, CDKN1C,
HLA-C, EIF2B1, XPO7, AKAP13, GJC2, FOXG1, CREBL2, AQP1, KLHL21, CYLD, HBB, DNAL4, TOMM70, PSPH, IGHM, FFAR2, FUT7, MNAT1, CYSLTR2, CASP10, AASS, CLEC7A, LPGAT1, CLINT1, FTCD,
GNAT1, APOM, CAPRIN1, P4HTM, ANXA11, CCN2, CCR9, HDC
